Gene set: SIRT3
Organism: Homo sapiens
Source: Harmonizome dataset LINCS L1000 CMAP CRISPR Knockout Consensus Signatures
Set type: gene perturbation
Association: gene-gene associations by differential expression of gene A following perturbation of gene B
Measurement: gene expression by L1000 assay
sirtuin 3. This gene encodes a member of the sirtuin family of proteins, homologs to the yeast Sir2 protein. Members of the sirtuin family are characterized by a sirtuin core domain and grouped into four classes. The functions of human sirtuins have not yet been determined; however, yeast sirtuin proteins are known to regulate epigenetic gene silencing and suppress recombination of rDNA. Studies suggest that the human sirtuins may function as intracellular regulatory proteins with mono-ADP-ribosyltransferase activity. The protein encoded by this gene is included in class I of the sirtuin family. Two alternatively spliced transcript variants that encode different proteins have been described for this gene. [provided by RefSeq, Jul 2008] (NCBI Entrez Gene Database, 23410)
Link: https://ncbi.nlm.nih.gov/gene/23410

Increased expression (250):
DKK1, TNFSF10, CRISP3, S100A8, LTF, NIBAN1, MAL, MAMLD1, SLC6A14, PSCA, TCN1, ERAP2, GNAS, GPNMB, UCP2, S100A9, NUPR1, RARRES1, SERPINA5, L1CAM, KYNU, PTGER4, AKR1B1, MARCKS, MGP,
RFC5, GAPDH, SLPI, MS4A6A, GUCY2C, MMP7, RPS4Y1, TXNIP, DHRS9, AOC1, IFIT1, GABRP, TRIM29, NRN1, PDGFA, MLXIP, GNAQ, TSPAN8, TAP1, LGALS13, EMX2, PFKP, SNHG32, AQP3, EIF3G,
S100P, RAB21, OPTN, C3, APOL1, CCL5, PCSK1, HLA-E, HERC5, MYO1C, PRKCA, LZTS3, PIP5K1B, TIMM22, TFPT, CTPS1, IFIT3, YBX3, SLC6A8, NEFH, GPD1L, MATN2, AOX1, FGF13, CCNG1,
CPM, H2BC5, RBMS1, MDH1, CLTB, TGFBR3, IDO1, FOXG1, HSD11B2, PADI2, CHGB, COL15A1, ITM2A, SAMHD1, TIMM9, VSIG4, PSMB9, BBOX1, SLC44A4, DDX21, UQCRH, PRKD3, DNAJC6, HLA-C, MUC4,
CPE, LGALS3BP, SLC2A10, CNTN1, NR2F2, EPS8, RAD51C, CYB5R1, CBR3, DMD, CEACAM1, DEFB1, ADM, HLA-F, SPINK4, PITX3, RPL14, RPS5, HLA-DQA1, ANPEP, VCAM1, SMAGP, PSMB8, HDAC9, ATF3,
TMT1A, TSPYL5, SRPRB, DIRAS3, RFNG, PLAT, FABP7, IRAG2, SFRP1, HIGD2A, TESC, ABCC5, CACNB2, PSMF1, WASF1, PIN1, BAG3, IFI44, DEPP1, PNMA2, CREB3L1, PIGP, CHIT1, XK, ROBO1,
HSD17B2, RSAD2, ZFP36L2, OGFRL1, SNCA, KRT5, DBN1, MFAP5, ARHGEF12, IFI27, VCL, CYP11A1, RCAN2, ARG2, PARM1, CTSS, CAMK2G, GRB7, LGALS9, SGK1, GNLY, DPP4, BEX1, OAS2, ATP5MC2,
INA, CLCA4, LMO2, FDX1, TOMM20, TENT5A, SNAP25, ASRGL1, CCT4, XAF1, SCG5, VSNL1, HSP90AA1, CASP10, VDAC2, PLSCR1, OXTR, MME, ELANE, IDH3B, RGS4, SESN1, ZMAT3, UAP1, ARHGEF28,
HCP5, MMP12, SLC15A2, RPP40, DOP1B, INSM1, PRKACB, HSD3B2, FHOD3, TMOD1, CSTA, SLC47A1, EIF1AY, CHEK2, CNR1, GADD45A, AMIGO2, CALCOCO2, HBB, PLA2G4C, RRAGD, JAK1, PRKCQ, DKK4, SCGB1A1,
MSMB, WSB2, RTP4, SLC27A2, ATP5F1C, GLOD4, MYBPC1, MOXD1, COLGALT2, TMPRSS4, DAXX, PARP12, CD38, NPTX1, DOK5, GRIA1, EIF1, CHST3, C4BPB, ADH5, CNPY3, CYB561, NCK1, AKR1B10, TERT

Decreased expression (247):
JCHAIN, SIRT3, XIC, AREG, LTBP2, EREG, ARHGAP29, PDIA3, BGN, POLG2, GOLM1, PMM2, ID4, G0S2, NEAT1, CXCL13, COL5A2, IGFBP4, NETO2, PLS3, ELN, ZBED2, RAD23B, SMCO4, PCOLCE,
POLR2L, EIF1AX, LSM5, ACSL3, SDC4, CYP2B6, HMG20B, PDIA4, CDC42, FSTL1, EML3, MFAP2, HES1, NID2, ZMYM2, ASPN, STAG2, RESF1, GOLIM4, GPR37, CXCL2, SERPINB9, KDM6A, FKBP9, TFF3,
LPAR1, DNAJA3, CRABP1, INHBA, CLPX, RAB13, AGR2, ZBTB18, FASN, GSTT1, TCF12, TPBG, DPY19L1, POU2AF1, STC2, HNRNPH2, FBN2, KRT18, ZBED5, COL3A1, CPA3, AKAP12, EIF5A, NAT1, KLHL9,
MET, WSB1, FN1, NXT2, FABP5, SLC7A11, AHNAK, TMEM87A, SLC30A1, ALG13, CDH1, FOCAD, CRIP1, TNS3, ESR1, ID3, H2BC12, HOPX, COL14A1, INHBB, LPCAT1, AEBP1, KCNE4, ITGAV, ARNT2,
RXRA, SLC16A5, SLC16A6, TXNDC15, ABAT, TPSAB1, TCF4, CD81, TPD52, UPF3A, GANAB, NLRP2, PALLD, PRKAR1A, PWWP3A, EVA1B, CCNL2, MICU2, CD36, PDZK1, GAL, SMAD6, BCAT2, CADM1, PON2,
MEX3D, IFNAR2, CXCL5, CHN2, DUT, CA12, CTSK, RCN2, PRKCZ, CHI3L2, CCNG2, SNX7, LHFPL6, EMILIN1, SRRM2, VAMP1, METRN, HIRA, FOXF1, TUBGCP3, SC5D, TMEM135, FKBP11, IRF7, SLC3A2,
LUM, DMTF1, ATP13A3, TALDO1, RIN2, GJA1, GGH, PJA1, LYPLA1, YAP1, SGCB, PAPSS1, RBM3, SHTN1, NPC1, S100A2, DOCK4, AGRN, NID1, ADAM12, CAV1, MSN, KIAA0232, ADGRL4, ID1,
DAZAP1, MYO5C, UBE3C, OGT, EIF4G3, SCAND1, F12, EFNA1, RGS3, ATP9A, TG, MARCHF6, SAMSN1, PDGFC, CLEC11A, SIGIRR, HOXA10, PAXIP1, LRFN4, CD9, CBR4, CREB1, MFAP4, KLK6, SOX9,
PLEKHA5, CD99, JADE3, TBX3, RBM26, IGF1R, GLA, PPFIA1, LEF1, FUS, ASPH, COL6A2, SFRP4, FBLN1, TOB2, OCRL, HNRNPA2B1, SPTSSA, PLCB3, H1-0, HERC1, PKP3, NKX2-1, MMP3, N4BP2L2,
ARGLU1, NBPF10, ITGB1, C1R, DCPH1, ADGRG6, EFEMP2, ZBTB1, RAB25, G6PD, CARD8, COL16A1, MGRN1, KRT14, ZCCHC24, LTBP1, RAB20, FGFR1, EIF2S3, ZNF586, PDGFRL, RGS5
